Organism: Homo sapiens
Source: DSigDB
Evidence: expression signature from Connectivity Map microarrays

Down in HL60 cells (3):
- NCKAP1L (NCK associated protein 1 like)
- NUCKS1 (nuclear casein kinase and cyclin dependent kinase substrate 1)
- SLC16A3 (solute carrier family 16 member 3)

Down in MCF7 cells (1):
EIF5A

Up in PC3 cells (2):
SERPINB2, UTP18

Compound: spectinomycin
